Set: Cxcl12-Abundant Car Perichondrium-Derived Chondrocyte-Derived GSE126969 1
Species: Mus musculus
Database: Enrichr library RNAseq Automatic GEO Signatures Mouse
Study: GSE126969
Set type: genes differentially expressed between conditions of a GEO RNA-seq study

Up-regulated or higher (250):
Abi3, Ablim1, Acss1, Adgrg1, Aff3, Akap13, Alas2, Aldh1a1, Ank1, Apol11b, Aqp9, Arhgap11a, Atp1b1, Bach2, Bank1, Bcl2l1, Bcl7a, Bfsp2, Blk, Blnk, Blvrb, Bpgm, Bsdc1, Btnl10, C2cd5,
Capza1-ps1, Ccl6, Ccr7, Ccrl2, Cd19, Cd22, Cd24a, Cd300ld, Cd40, Cd72, Cd74, Cd79a, Cd79b, Cdc25b, Cdk2, Cdr2, Cecr2, Chchd10, Clcn3, Cldn13, Clec4d, Cmpk2, Cpm, Cxcr4, Cxcr5,
Cytip, Dntt, Dock2, Dpp4, Dtx1, Dusp2, Dyrk3, E2f2, Egfl6, Ell3, Epb41, Epb42, Ermap, Fam117a, Fam169b, Fam220a, Fam53b, Fcer2a, Fcmr, Fcrla, Fcrl1, Fech, Gata1, Gch1, Gfi1b, Gfra3,
Gimap1, Gimap6, Glcci1, Gm4617, Gm5281, Gm7353, Gm7887, Gpr35, Grap2, Gvin-ps6, H1f5, H2-Aa, H2-Ab1, H2-DMb2, H2-Ob, H2-T23, H2-T24, H2ac14-ps, H2ac23, H3f3c, Hba-a1, Hba-a2, Hbb-bs, Hbb-bt, Hcar2,
Hemgn, HIST1H2AP, Ifi203, Ifi209, Ifi27l2a, Ifrd2, Ighm, Igkc, Igkv4-61, Igkv6-23, Iglc2, Iglc3, Igll1, Il10ra, Il12a, Il1b, Il21r, Il4i1, Il7r, Inpp5d, Irag2, Irf4, Irf5, Irf8, Itga4,
Itgb7, Itpr3, Jhy, Kcna3, Mpp1, Klf1, Klhl6, Knl1, Laptm5, Lpxn, Lsm12, Lta, Ly6d, Ly6e, Map4k1, Mfsd2b, Mgst3, Mki67, Mkrn1, Mndal, Mpeg1, Ms4a1, Mybpc2, Myl4, Mzb1,
Napsa, Ncapd2, Neil1, Neurl3, Nfkbid, Cnp, Nrgn, Nrxn1, Nuak2, Nxpe2, Oas1e, Oas3, Olfm4, Otub2, Pafah1b3, Paqr9, Pax5, Pde2a, Pdzk1ip1, Pecam1, Pik3ap1, Pim2, Pkig, Plekha2, Pole,
Pou2af1, Pou2f2, Ptafr, Ptk2b, Ptprcap, Ralgps2, Rasal1, Rasgrp1, Rassf2, Rbm24, Rbm38, Rbx1-ps, Reln, Rfwd3, Rhag, Rhoh, Rnase6, RP24-364D22.5, Rsad2, Sash3, Cd36, Sema4b, Siglecg, Slain1, Slamf6,
Slamf7, Slc12a6, Slc14a1, Slc16a1, Slc16a10, Slc1a5, Slc25a37, Slc25a51, Slc38a1, Slc38a5, Slc43a1, Slc7a11, Slc7a5, Slfn14, Smarca4, Smtnl2, Snca, Sox6, Sp110, Spag5, Specc1, Spta1, St3gal5, Stambpl1, Stard10,
Stom, Syk, Tent5c, Tfdp2, Tfrc, Tifa, Tinagl1, Tmem108, Tmem131l, Tmem163, Tmod1, Tnfrsf13b, Tnfrsf13c, Trim10, Trim25, Trim30d, Trp53i11, Tspo2, Ube2l6, Ucp2, Vpreb1a, Vpreb3, Wdfy4, Xpo7

Down-regulated or lower (250):
Sstr2, Il1rn, St6galnac4, Tpm3-rs7, Tcim, Creb3l1, Mark1, Lrfn4, Armcx3, S1pr3, Rdh10, Ugdh, Fkbp14, Gper1, Bok, Smad6, Tbx15, Mmp16, Pdgfc, Vdr, Casp12, Rusc2, Sema3a, Nav2, Map4k3,
Larp6, Kazn, Klf4, Acta2, Alx1, Cldn10, Frmd6, Pde5a, Clec11a, Sdk2, Sp7, Wnt4, Gpd1, Enpp3, Fam20c, Trpc3, Npr2, Pth1r, Scd2, Nectin2, Gm5510, Sema6d, Ctnnd1, Fat1, Nipal1,
Vstm4, Tpm2, Dcbld2, Sardh, Castor1, Fbn2, Col8a1, Rcan2, Arhgef40, Slc39a14, Ak1, Gxylt2, Pofut2, Abcc9, Enpp2, Nkd2, Gm4742, Mmp14, Pros1, Scara3, Mmp17, Chst5, Runx2, Slitrk6, Itgb5,
Aldh1a3, Cdr2l, Rgs4, Slc20a2, Csmd1, Fibin, Sema5a, Gpc1, Bmp2, Ccn4, Ap3s1-ps1, Phlda1, Ccdc3, Ppic, Adarb1, Ccn2, Serpina3h, Parva, Gjc1, Kank1, Tnfrsf12a, Vldlr, Timp3, Adam12, Fkbp10,
Ibsp, Rapgef3, Col18a1, Slc35e4, Sdc3, Pdk4, Pmepa1, Cpe, Hey1, Fermt2, Tubb6, Tfcp2, Id4, Bcar1, Ccnyl1, Spon2, Slc36a2, Kcnk2, Kctd11, Rbp4, Zcchc14, Fap, Npnt, Kng1, Tcaf1,
Satb2, Igdcc4, Smoc2, Lurap1l, Hpgd, Itgb3, Mmp11, Vegfa, Plscr4, Lzts2, Adamts9, Srxn1, Mest, Mmp13, Mpped2, Heyl, Qsox1, Tgm2, Oplah, Pald1, Hrh1, Sp6, Cdh2, C1qtnf1, Niban2,
Mical2, Dab2, Dbn1, Serpinf1, Spp1, Pear1, Gng11, Gucy1a1, Timp1, Myo1b, Tmem119, Gab1, Lifr, Epb41l3, Ca8, Tnfsf11, Art3, Cmtm3, Snx7, Unc5b, Fblim1, Zfp9, Cyp51, Slit2, Grb14,
Kdelr3, Col5a2, Hebp2, Trpc6, Adamts4, Itga9, Lgi1, Cd276, Fam149a, Chst2, Ski, Rgs5, Prkab2, Enpp1, Olfml2b, Tmie, Fam114a1, Olfml2a, Zfp423, Tspan18, Acsl3, Ecm1, Maged2, Loxl3, Gm9449,
Gm6644, Osmr, P4ha2, Aebp1, Pde9a, Sspo, Plod2, Col12a1, Nsg1, Cdh15, Farp1, Maff, Ngef, Dzip1l, Sema6a, Irx5, Ak5, Alpl, Ca3, Clxn, Nrep, Rcn1, Nckap1, Plekhg2, Ank3,
Chsy3, Bmp1, Map1b, Foxc2, Tanc1, Plat, Nfatc4, Megf10, Rbfox2, Ckb, Sh3bp4, Cacnb3, Dbndd2, Afap1l2, Adcy3, AK157302, Uaca, Rab23, Exoc3l4, Tspan6, Postn, C6, Amph, Chn1, Col6a3
